Organism: Homo sapiens
Source: CM4AI KOLF21J CRISPRi Gene Perturbation Atlas, Harmonizome

Up-regulated genes (212):
ABHD1, ACP7, ADAM2, ADAM29, ADGRE3, ADGRG1, AKR1C2, AMER2, AMPD1, ANKRD30A, ARMC12, ARMCX5-GPRASP2, ARMS2, ASB9, ATAD5, BKGD, C11orf87, C4orf17, CABP1, CACNG3, CBY2, CC2D2B, CCDC166, CCDC17, CCDC177,
CCDC9B, CCNA1, CCZ1B, CD68, CFAP107, CFAP97D1, CHAD, CHRNB3, CIITA, CLDN14, CLEC4E, CLEC6A, CNTNAP5, COMMD9, COXFA4L2, CPA3, CRX, CRYBA4, CTHRC1, CTXND1, CTXND2, CXCL13, CXorf58, CYP3A43, CYS1,
CYSLTR1, DCTD, DCTN3, DDX59, DNAI7, DNAJC2, DUSP9, DYDC1, EFCAB9, ERICH4, ESR1, ETV4, FABP1, FAM240C, FAM81B, FBLN7, FGD2, FGF7, FGFR3, FJX1, FZD1, GABRA3, GABRR1, GALNTL5, GBP4,
GBP6, GCGR, GJB2, GOLGA6C, GOLGA6L24, GON4L, GPBAR1, GPR21, GPR68, GPR85, GRAP, GREM1, GRIK2, GSC2, GSTT4, GZMM, H1-6, H2AC1, HLA-DPA1, HS3ST6, ICAM4, IGF2, IL19, IL1RN, IMPDH1,
INSM1, INTS7, ISOC2, KCNA5, KCND3, KHDC4, KHK, KLRF2, KNSTRN, KRT15, KRT16, KRTAP5-8, LCP1, LECT2, LGI2, LHX1, LOC124906010, LRG1, MAGIX, MB, MCM8, MILR1, MINDY4B, MPIG6B, MRPL1,
MRPL16, MRPL35, MUC22, MYL10, MYO16, NAALAD2, NANOS2, NDUFC1, NKX2-4, NNT, NSG2, NTRK1, NUTM2F, ODF1, OIT3, OOSP1, OR2B11, OTOP3, P2RX3, PAX5, PCDH11X, PCDHA1, PDILT, PFN4, PGR,
PHIP, PID1, PKD1L1, PLA2G12B, PLAAT4, PLGLB2, POF1B, PRKCD, PRSS33, PSENEN, PTH2, PTHLH, PUDP, PVRIG, QSER1, RAB40AL, RAD1, RER1, RGCC, RIPPLY2, S100A5, SANBR, SELE, SFT2D1, SIM1,
SIN3B, SIVA1, SKOR1, SLC17A3, SLC22A25, SLC25A37, SLC26A1, SLC36A3, SMAP2, SOST, SPDYE6, SPINK14, SPMIP1, SSTR3, ST8SIA4, TACR3, TAS2R13, TBC1D10C, TBX20, TCIM, TMC8, TMEM132D, TMEM225B, TREML1, TRIM15,
TSLP, U2AF2, UGT1A10, USP33, WDR73, ZBTB8B, ZC3H12D, ZCCHC17, ZKSCAN7, ZNF575, ZNRF2, ZSCAN5B

Silenced gene: JRKL
